# CPC016 SKB 24H-vorinostat-10.0

Organism: Homo sapiens
Source: Enrichr library LINCS L1000 Chem Pert
Set type: genes differentially expressed after treatment with a drug or compound
Resource: https://clue.io/

Up-regulated or higher (131):
STUM MINDY1 ACAT2 C2orf68 APBB2 ACVR1B DAG1 TOR1A MIF DDR2 EVL AKAP9 AGFG1 CA9 DHX15 IQGAP1 SKIC2 AAK1 TMEM230 BTN2A1 ACOX1 FBXO24 MELK PGM1 IL6ST
C6orf120 CDC14B HLA-DRA DNTTIP2 PSORS1C2 WHRN FEZ2 GNAQ APMAP EIF4B APOE BMP15 PNP MAP3K4 TNIP1 ARPP19 GOLGB1 ACOT9 RETREG2 ATXN2L AURKA DRG1 C14orf93 NOTCH1 CDC25A
C1QA TNFRSF4 ABCD1 HADHA DLK2 ITGA8 BNC2 RIPOR1 CARMIL1 NFIB RASA1 AKAP10 DPT KANSL1L MCUR1 CRISP1 NFKB2 GOLGA1 ENPP1 PLXND1 C9ORF38 PIK3R3 DCTN5 FGF12 LRRC41
EPS8L1 HLF ARID1A TMEM97 UTP25 KCNK10 NAXD DDO HMGXB4 FRMD4B ELAVL4 WASHC3 CDC40 CREBL2 C1QB ADI1 DPY19L2P2 TMEM259 ZNF91 C2orf72 ARHGAP6 LEPR BAP1 KEAP1 CLP1
ASS1 HLTF C6orf62 CEP104 CLCN6 MIR9-1HG TRIM2 EXTL1 ATXN1 SLC35F6 BCL7B PTK2B CDH9 CCND2 DKK3 BLVRB FLAD1 NOLC1 ZNF862 GHR ALOX15B SMIM7 BHMT2 DLG1 CCL18
COBLL1 CLCNKB ALMS1 HNRNPL CORO1A ARL4C

Down-regulated or lower (162):
AAMDC, ACVR1, ADCK2, ADD3, ADGRE5, ADSL, AKAP13, AKT3, ALG12, ALMS1, ALOX5AP, ALX3, AMACR, ANKRD12, APEH, APOBEC3G, ARHGAP15, ARID3B, ASAP3, ASGR1, ATP6V1C1, ATP8A1, ATP8B2, BABAM2, BCR,
BHLHE40, BICD2, BLCAP, BMP3, BOP1, BPHL, C3, CA4, CAD, CALY, CAMK2B, CAPRIN1, CAV2, CCDC91, CD24, CD247, CD52, CDC14A, CDC45, CDH6, CDKN1A, CFLAR, CHIC2, CLCA1, CLINT1,
CLTB, CNOT6, COIL, COPS2, CORO2B, CROCC, CRYZ, CYP2A7P1, DGCR6L, DICER1, DLEC1, DMAC2L, DMRT1, DNAJC12, DOCK6, DRD2, DUSP3, DUSP4, DYNC2LI1, EEF1D, EIF3M, EIF4A1, EPRS1, EZH1, FAM120A,
FAM131B, FOXG1, FRMPD4, GAP43, GAPDH, GM2A, GNAT1, GRM1, GRM4, HAX1, HBB, HCK, HDAC6, HEMK1, HERC2P3, HESX1, HLA-DMA, HOMER3, HRH3, HSD17B11, HUS1, IFNA14, IGFALS, IGFBP1, IGFBP2,
IL1A, IL1R1, IL22RA1, IMPDH1, ISG20, JPT2, KDM4A, KNL1, KXD1, LINC01565, LSM5, MAGOHB, MEAK7, MFAP3L, MMP2, MNAT1, MOG, MVB12B, NAV2, NCKAP1, NOSIP, NRCAM, NRF1, NRSN2, NRTN,
NTRK2, NUCB2, NUP133, NUP98, P2RY13, PCLAF, PDE4DIP, PHC1, PLK1, PPAN, PPP1CA, PPP1R3A, PRDM14, PRPF40A, PTGDR, PTGER3, QKI, RBM15B, RFC2, RFX5, SH3BP5, SHB, SLC19A4P, SMARCD2, SOX11,
TAPBPL, TAX1BP1, TBL1Y, TCERG1, TCF12, TCF3, TESK1, TOP2A, TOX4, TUBB6, UTP25, WSB1
